Organism: Homo sapiens
Source: Enrichr library LINCS L1000 Chem Pert
Set type: genes differentially expressed after treatment with a drug or compound
Resource: https://clue.io/

Up-regulated or higher (37):
ACTB, ADCYAP1, AKAP13, ARID5B, BAIAP2, BET1, CA3, CCND2, CFH, CLEC16A, CNPPD1, COL19A1, CREM, DCAF11, DST, EHD2, ELP4, EXD3, FRS2, FUS, HTR5A, HUS1, ITGB2, JPT2, KBTBD11,
KCNJ12, MGRN1, MRPL15, NPHP4, NRXN2, OR1D2, PTPRO, RAD50, RASGRP2, RPAP1, TCTA, ULK2

Down-regulated or lower (46):
SMC4, IFNA2, H2AZ2, SNCA, RFC2, DMAC2, ABHD5, CASP1, FAM215A, PIN1, CD84, TOR1A, CCDC33, GNAS, GRN, HROB, CGREF1, ABRAXAS2, MYL9, ST3GAL5, ALOX15B, DUSP3, CNTLN, CES3, C2CD2,
STAT5B, AGXT, CDK16, CD7, KXD1, DAXX, OGDH, CCDC40, BAD, ACTB, GFI1B, DUSP4, DYRK1B, GPR25, FKBP15, DENR, PRKACA, HAGH, ASB1, TIMM17B, GRID2

Gene list: CPC013 MCF7 24H-wortmannin-10.0
